Set: LJP006 HS578T 24H-torin-1-0.12
Species: Homo sapiens
Database: Enrichr library LINCS L1000 Chem Pert
Set type: genes differentially expressed after treatment with a drug or compound
Resource: https://clue.io/

Up-regulated or higher (113):
- ABCA1 (ATP binding cassette subfamily A member 1)
- ADIRF (adipogenesis regulatory factor)
- AMDHD2 (amidohydrolase domain containing 2)
- AMIGO2 (adhesion molecule with Ig like domain 2)
- ANGPTL2 (angiopoietin like 2)
- ANK3 (ankyrin 3)
- ANKRD36B (ankyrin repeat domain 36B)
- ANXA4 (annexin A4)
- AOX1 (aldehyde oxidase 1)
- ARG1 (arginase 1)
- ASPN (asporin)
- ASS1 (argininosuccinate synthase 1)
- AZGP1 (alpha-2-glycoprotein 1, zinc-binding)
- CALHM2 (calcium homeostasis modulator family member 2)
- CCDC93 (CCC complex scaffolding subunit CCDC93)
- CCNG2 (cyclin G2)
- CDK19 (cyclin dependent kinase 19)
- CIRBP (cold inducible RNA binding protein)
- CITED2 (Cbp/p300 interacting transactivator with ED-rich tail 2)
- CLEC2B (C-type lectin domain family 2 member B)
- COL10A1 (collagen type X alpha 1 chain)
- COL11A1 (collagen type XI alpha 1 chain)
- COLEC11 (collectin subfamily member 11)
- COMP (cartilage oligomeric matrix protein)
- CREB1 (cAMP responsive element binding protein 1)
- CTSK (cathepsin K)
- DCN (decorin)
- DKK1 (dickkopf Wnt signaling pathway inhibitor 1)
- DKK3 (dickkopf Wnt signaling pathway inhibitor 3)
- EFNA1 (ephrin A1)
- EPB41L4B (erythrocyte membrane protein band 4.1 like 4B)
- EPHA4 (EPH receptor A4)
- EXOC1 (exocyst complex component 1)
- F13A1 (coagulation factor XIII A chain)
- F2RL1 (F2R like trypsin receptor 1)
- FBN1 (fibrillin 1)
- FCGBP (Fc gamma binding protein)
- FEZ1 (fasciculation and elongation protein zeta 1)
- FEZ2 (fasciculation and elongation protein zeta 2)
- FNBP1 (formin binding protein 1)
- FOSB (FosB proto-oncogene, AP-1 transcription factor subunit)
- FXYD2 (FXYD domain containing ion transport regulator 2)
- GAGE3
- GATA3 (GATA binding protein 3)
- GLG1 (golgi glycoprotein 1)
- GPNMB (glycoprotein nmb)
- GPRC5B (G protein-coupled receptor class C group 5 member B)
- GPX3 (glutathione peroxidase 3)
- H2AC25 (H2A clustered histone 25)
- HBP1 (HMG-box transcription factor 1)
- HMGA2 (high mobility group AT-hook 2)
- HMGN4 (high mobility group nucleosomal binding domain 4)
- HNMT (histamine N-methyltransferase)
- HOXD1 (homeobox D1)
- HSD17B2 (hydroxysteroid 17-beta dehydrogenase 2)
- IRS2 (insulin receptor substrate 2)
- KLF2 (KLF transcription factor 2)
- KLF4 (KLF transcription factor 4)
- KLF6 (KLF transcription factor 6)
- KLHL21 (kelch like family member 21)
- KLHL24 (kelch like family member 24)
- LGALS3 (galectin 3)
- LINC00342 (long independently transcribed non-coding RNA 342)
- LPAR6 (lysophosphatidic acid receptor 6)
- LXN (latexin)
- MFAP5 (microfibril associated protein 5)
- MTMR11 (myotubularin related protein 11)
- MXRA7 (matrix remodeling associated 7)
- MYO6 (myosin VI)
- NINL (ninein like)
- NOTCH2NLA (notch 2 N-terminal like A)
- NPDC1 (neural proliferation, differentiation and control 1)
- NR4A2 (nuclear receptor subfamily 4 group A member 2)
- NRP1 (neuropilin 1)
- NT5E (5'-nucleotidase ecto)
- OPTN (optineurin)
- OSBPL1A (oxysterol binding protein like 1A)
- PBX3 (PBX homeobox 3)
- PDE4B (phosphodiesterase 4B)
- PDGFRA (platelet derived growth factor receptor alpha)
- PEG3 (paternally expressed 3)
- PER3 (period circadian regulator 3)
- PLA2G2A (phospholipase A2 group IIA)
- PTPRK (protein tyrosine phosphatase receptor type K)
- SEMA3C (semaphorin 3C)
- SERPINF1 (serpin family F member 1)
- SFXN3 (sideroflexin 3)
- SH3BP5 (SH3 domain binding protein 5)
- SH3YL1 (SH3 and SYLF domain containing 1)
- SLC35E2B (solute carrier family 35 member E2B)
- SLC6A8 (solute carrier family 6 member 8)
- SOD2 (superoxide dismutase 2)
- SOX9 (SRY-box transcription factor 9)
- SPATA20 (spermatogenesis associated 20)
- SRPX (sushi repeat containing protein X-linked)
- STAB1 (stabilin 1)
- STX1A (syntaxin 1A)
- SULF1 (sulfatase 1)
- SYNE3 (spectrin repeat containing nuclear envelope family member 3)
- TCF7L2 (transcription factor 7 like 2)
- TLE1 (TLE family member 1, transcriptional corepressor)
- TPR (translocated promoter region, nuclear basket protein)
- TRAK2 (trafficking kinesin protein 2)
- TSPAN5 (tetraspanin 5)
- VAT1 (vesicle amine transport 1)
- VCAM1 (vascular cell adhesion molecule 1)
- VCAN (versican)
- VNN1 (vanin 1)
- WDR13 (WD repeat domain 13)
- ZFPM2 (zinc finger protein, FOG family member 2)
- ZMIZ1 (zinc finger MIZ-type containing 1)
- ZNF277 (zinc finger protein 277)
- ZNF331 (zinc finger protein 331)

Down-regulated or lower (106):
CDK2, CXCL5, CDC6, IGFBP5, MCM2, PIR, CXCL8, LSM1, LEF1, TFRC, MCM5, SLC1A4, PSAT1, AKR1C3, HK2, SFTPB, MYBL2, NME4, SLC16A3, NME1, SLC25A13, AQP9, PITX1, MLLT11, ALDH1A1,
PHGDH, STC2, WARS1, MSMO1, TUBG1, HMGCS1, LAMP3, MARS1, ENO1, DTL, TIMELESS, SLPI, SQLE, ALDH3A1, ASNS, PGC, SLC7A11, PCNA, LRRC59, TARS1, VEGFA, PCLAF, FOLR1, SNAP25, MTHFD2,
CA12, FABP5, FEN1, TFF3, PLOD2, CCND3, CTSZ, SLC7A1, AK4, ICMT, FADS1, CDC25A, TMEM97, YARS1, TNC, SCD, PLAC8, SORD, POLE2, HILPDA, AARS1, EIF4EBP1, MMP12, EMP2, NEFL,
PRPS1, TNFAIP8, CSRP2, LMNB1, ESR1, GINS2, SEL1L3, MCM3, PGK1, MSX1, G6PD, ARF3, RFC2, KRT4, KRT13, RAB5IF, PSIP1, CTPS1, DHCR24, BNIP3, ALDH2, MYCBP, DDIT4, TYMS, BMP7,
PEX11A, STRA13, STXBP6, PGAM1, CCDC86, EPHX1
